Gene list: Foliosidine
Species: Homo sapiens
Database: Enrichr library LINCS L1000 Chem Pert Consensus Sigs
Set type: genes differentially expressed after treatment with a drug or compound
Resource: https://maayanlab.cloud/sigcom-lincs/#/Download

Up-regulated or higher (246):
ABRAXAS2, ACOX2, ACSL5, ADH5, ADIRF, ADO, AHR, AHSP, ALAS2, ALDH1B1, ALDH5A1, ALDH6A1, AMDHD2, APBB2, APLP2, APOL2, APOLD1, ARL6IP1, ATF1, ATOX1, AUTS2, AXL, BCL2L1, BID, BIK,
BMP4, BMP7, BPGM, BRD3, BRD8, BST2, CA2, CAAP1, CAMK2N1, CBR4, CCN1, CCNA1, CCNB2, CCNF, CCP110, CD200, CDC20, CDK14, CDKN1B, CDKN2C, CEBPA, CHMP4A, CKAP2, CKS2, CLU,
CMTM6, CNOT4, COG2, COMT, CRISP3, CRYBG1, CTBP2, CTNNB1, CTNND2, CXADR, CXCL8, CYB561, DHRS11, DMAC2L, DNAJA3, DNAJC12, EIF1AY, ELF3, EPB42, EPHA3, EPN2, ERLIN1, EXT1, FBP1, FECH,
FERMT1, FHOD3, FIS1, FOXM1, FTH1, FTO, G3BP1, GALNT10, GCNT1, GLUD1, GMPR, GOLM1, GPX4, GRB7, GREM1, GTSE1, HABP2, HACD2, HBD, HELLS, HERC6, HMGB2, HMMR, HNRNPA2B1, HSPA1A,
ID4, IFI27, IFI6, IPO13, IRS2, ISG15, ISOC1, JADE3, JCHAIN, KCTD5, KDM3B, KIF20A, KLF1, KLK10, KRT18, KRT23, KRT7, KRT8, LEPROTL1, LGALS1, LGALS2, LMOD1, LPIN2, LPL, LSM5,
LY6E, MAGEA1, MAOB, MAP3K5, MAT2B, MGST2, MICALL2, MIPEP, MKI67, MMD, MMP12, MRPS2, MSLN, MUC16, MUC4, MXI1, MYB, MYBL1, NACC2, NDC80, NR4A2, NT5E, NUDT4, NVL, OAS3,
OAT, P4HTM, PAEP, PAK2, PARP2, PATZ1, PBLD, PBX3, PDGFC, PDZK1, PF4, PIK3CA, PKP2, PLAAT3, PLAC8, PLAU, PLCB1, PLEK2, PLGRKT, PLK2, PLPPR1, PPBP, PPIH, PPP1R26, PPP1R3C,
PPP3CA, PRDX2, PRDX3, PRKAR2B, PRKCA, PRUNE2, PTP4A2, PTTG1, PURA, RAB25, RALBP1, RAP2A, RARRES1, RBM22, RBM38, RFNG, RHOBTB3, RNF128, RPIA, RRS1, RTN1, RTN3, SAR1A, SATB2, SCGB2A1,
SEH1L, SERPINA5, SH3BP4, SHQ1, SINHCAF, SLC12A2, SLC22A4, SLC24A3, SLC30A1, SLC35A5, SLC39A8, SLC48A1, SLC4A4, SMURF2, SNRNP40, SORBS2, SORD, SOX9, SPINK1, SPOCK1, SRGN, STEAP1, STK17A, SUV39H1, SYBU,
TFAP2A, TFRC, TGM2, TIPRL, TM4SF4, TMC5, TMPRSS3, TMT1A, TMX4, TNIK, TRAPPC3, TST, TUBB6, UBAC1, UROS, VAMP8, WDTC1, WNT5A, XPO7, ZBTB20, ZNF395

Down-regulated or lower (246):
ABCA1, ACKR3, ACTN4, ADCY2, ADGRL2, AKAP12, AKAP13, AKR1B10, AKR1C1, AKR1C2, ALDH1A1, ALOX5, ANKRD11, AOPEP, AP1G2, AQP1, AQP3, ARL5A, ARMCX1, ARMCX2, ARMCX3, ARPP19, ASNS, AUP1, BBOX1,
BIN1, BRD4, CAPN3, CAPN6, CAPNS1, CCL18, CCNL1, CD93, CEACAM6, CELF2, CHI3L2, CHN2, CHRNA1, CLASRP, CLEC2B, COL1A2, COL4A3, COL6A1, COPS2, COPS7A, CPD, CPVL, CRK, CTSH, CUX1,
CXCL13, CXCL14, CYP26B1, DCHS1, DCLK1, DCN, DDIT4, DHCR7, DLK1, DMTF1, DUSP2, EDNRB, EGFL6, EIF5B, ELF5, ELOVL5, EML1, ENTPD4, ETS2, F13A1, FABP7, FADS2, FBN2, FBXL12, FBXW7,
FGFBP1, FGFR3, FGG, FHL1, FKBP5, FLRT3, G6PD, GASK1B, GCH1, GIMAP5, GJA1, GNAI1, GOLGA8A, GPC3, GPM6B, GPNMB, GPRC5B, GSTA4, GSTP1, GUCY1A1, GULP1, GYPC, HERPUD1, HEY1, HMGCS1,
HOPX, HOXD1, HPGD, HS3ST2, HSPA6, IDI1, IFRD1, IGFBP5, IL13RA2, IL36G, INSIG1, INSR, ISG20, KIF1A, KLF13, KLF7, KLF9, KRT16, KRT5, LGR4, LIPG, LPAR6, LRIF1, LRRC17, LRRFIP1,
LSS, LTF, MAFB, MAN1A1, MAN2A1, MAP2K1, MAPK6, MARCO, MEOX2, MFAP4, MFAP5, MGP, MICAL1, MINK1, MMP14, MS4A4A, MS4A6A, MTUS1, MYBPC1, MYO5C, NBPF10, NDNF, NEFH, NEFM, NFIC,
NOX4, NPC1, NRIP3, NRN1, NTS, NUP85, NUPR1, OLFML2A, ORC4, OXA1L, PCK2, PDGFD, PDPK1, PEG10, PELI1, PER1, PFN2, PGGHG, PLBD1, PLPP1, PLS3, PLSCR3, PLTP, PMAIP1, POLD4,
POLR2I, PON3, PRMT1, PSMB4, PSMD2, PTK2B, PTPRZ1, PXDN, QPCT, RALGDS, RBP4, RCAN2, RNF167, RYR1, S100A9, S100P, SC5D, SDC2, SELENOP, SERPINA1, SERPINB2, SERPINF1, SFN, SFTPB, SFTPD,
SLA, SLC27A2, SLC2A10, SLC2A5, SLC38A1, SLC75A1, SLPI, SMC6, SOCS1, SPARCL1, SPATS2L, SQLE, SRD5A1, STMN2, SV2A, TBCB, TDO2, THBD, TIMM9, TLE4, TLR2, TLR4, TMEM135, TMEM204, TNFAIP2,
TNNC1, TPBG, TSC22D3, TSPAN7, TSPOAP1, TSPYL5, TUBA4A, TXNDC9, TYR, UCP2, UGDH, VAMP1, VLDLR, VSIG4, VSNL1, WIPI1, ZIC1, ZNF512B, ZNF586, ZNF589, ZNF91
